BRD-K91442916_CAM-9-026 BRD-K91442916_A375_6.0_h_10.0_um
Homo sapiens, Harmonizome dataset LINCS L1000 CMAP Signatures of Differentially Expressed Genes for Small Molecules

Set type: small molecule perturbation
Association: gene-small molecule associations by differential expression of gene following small molecule perturbation
Measurement: gene expression by L1000 assay

Increased expression (16):
1060P11.3, AMFR, CLEC2B, CSTA, DKK3, EREG, FGG, IL1R2, KRT14, KRT15, MT1M, MT1X, PIP, QDPR, TF, THBS1

Decreased expression (21):
ALDH1A2, ATF3, CALR, CKB, CSRP2, CTSH, DKK1, DNM1L, GDF15, GNAS, HACD1, HSPA8, KRT18, LMO2, NOSIP, PFN2, PTTG1, RAD23B, RPS11, SERPINF1, TIMP3
